Organism: Homo sapiens
Source: Enrichr library LINCS L1000 Chem Pert
Set type: genes differentially expressed after treatment with a drug or compound
Resource: https://clue.io/

Up-regulated or higher (88):
- HSP90B1 (heat shock protein 90 beta family member 1)
- CDC40 (cell division cycle 40)
- PTK2B (protein tyrosine kinase 2 beta)
- ATP11A (ATPase phospholipid transporting 11A)
- TADA3 (transcriptional adaptor 3)
- DTWD1 (DTW motif tRNA-uridine aminocarboxypropyltransferase 1)
- APC2 (APC regulator of Wnt signaling pathway 2)
- ATP2A3 (ATPase sarcoplasmic/endoplasmic reticulum Ca2+ transporting 3)
- HSPH1 (heat shock protein family H (Hsp110) member 1)
- FLT1 (fms related receptor tyrosine kinase 1)
- IFNGR1 (interferon gamma receptor 1)
- HSD17B11 (hydroxysteroid 17-beta dehydrogenase 11)
- HDC (histidine decarboxylase)
- DDX28 (DEAD-box helicase 28)
- CPD (carboxypeptidase D)
- PROM1 (prominin 1)
- HEBP1 (heme binding protein 1)
- GGCX (gamma-glutamyl carboxylase)
- PRKX (protein kinase cAMP-dependent X-linked catalytic subunit)
- RTN3 (reticulon 3)
- ARHGAP19 (Rho GTPase activating protein 19)
- CEP76 (centrosomal protein 76)
- AGTR2 (angiotensin II receptor type 2)
- PTMA (prothymosin alpha)
- FLJ42627 (uncharacterized LOC645644)
- HLTF (helicase like transcription factor)
- DDX18 (DEAD-box helicase 18)
- ESR1 (estrogen receptor 1)
- DTL (denticleless E3 ubiquitin protein ligase adapter)
- NOTCH1 (notch receptor 1)
- ADCY2 (adenylate cyclase 2)
- COMT (catechol-O-methyltransferase)
- AMZ2 (archaelysin family metallopeptidase 2)
- DGCR11 (DiGeorge syndrome critical region gene 11)
- NPFFR1 (neuropeptide FF receptor 1)
- PSMB5 (proteasome 20S subunit beta 5)
- CAPZA2 (capping actin protein of muscle Z-line subunit alpha 2)
- FOXC2 (forkhead box C2)
- MATCAP2 (microtubule associated tyrosine carboxypeptidase 2)
- PHGDH (phosphoglycerate dehydrogenase)
- UNC93B1 (unc-93B1 regulator of TLR signaling)
- ZNF586 (zinc finger protein 586)
- CD44 (CD44 molecule (IN blood group))
- NPTN (neuroplastin)
- IPO7 (importin 7)
- AGL (amylo-alpha-1,6-glucosidase and 4-alpha-glucanotransferase)
- CCHCR1 (coiled-coil alpha-helical rod protein 1)
- DUSP26 (dual specificity phosphatase 26)
- HOMER2 (homer scaffold protein 2)
- JPT2 (Jupiter microtubule associated homolog 2)
- DNMT1 (DNA methyltransferase 1)
- VAV3 (vav guanine nucleotide exchange factor 3)
- CASP1 (caspase 1)
- GTF2H2B (general transcription factor IIH subunit 2B (pseudogene))
- PNLIPRP2 (pancreatic lipase related protein 2 (gene/pseudogene))
- ITGB3 (integrin subunit beta 3)
- AASS (aminoadipate-semialdehyde synthase)
- SMC1A (structural maintenance of chromosomes 1A)
- TLCD3A (TLC domain containing 3A)
- DCAF11 (DDB1 and CUL4 associated factor 11)
- LAP3 (leucine aminopeptidase 3)
- ARHGAP22 (Rho GTPase activating protein 22)
- ZNF148 (zinc finger protein 148)
- MELK (maternal embryonic leucine zipper kinase)
- NR4A3 (nuclear receptor subfamily 4 group A member 3)
- COL10A1 (collagen type X alpha 1 chain)
- HNF4G (hepatocyte nuclear factor 4 gamma)
- MAPRE3 (microtubule associated protein RP/EB family member 3)
- IL13RA1 (interleukin 13 receptor subunit alpha 1)
- ABHD2 (abhydrolase domain containing 2, acylglycerol lipase)
- LAMB4 (laminin subunit beta 4)
- IGHM (immunoglobulin heavy constant mu)
- TBC1D1 (TBC1 domain family member 1)
- DNAI2 (dynein axonemal intermediate chain 2)
- ADH5 (alcohol dehydrogenase 5 (class III), chi polypeptide)
- AK2 (adenylate kinase 2)
- CAPN10 (calpain 10)
- CCL25 (C-C motif chemokine ligand 25)
- ANXA4 (annexin A4)
- ZRSR2 (zinc finger CCCH-type, RNA binding motif and serine/arginine rich 2)
- ITGB5 (integrin subunit beta 5)
- SMYD3 (SET and MYND domain containing 3)
- KNOP1 (lysine rich nucleolar protein 1)
- DICER1 (dicer 1, ribonuclease III)
- ABCD3 (ATP binding cassette subfamily D member 3)
- NR2F6 (nuclear receptor subfamily 2 group F member 6)
- HLF (HLF transcription factor, PAR bZIP family member)
- GAR1 (GAR1 ribonucleoprotein)

Down-regulated or lower (57):
ADAM28 ADAMTS2 AMBN ARHGAP25 ARHGAP33 ARL1 ASF1B ASS1 ATRN ATXN7L1 BABAM2 BCL7A BID BUB1 CACNA1I CADM4 CALM1 CCNC CLEC7A CLOCK CMPK1 COPB2 CPNE3 CYP3A43 DCAF7
DKC1 DNAH3 DPF2 EBP EIF5A FAM184A FLOT1 GGA1 HAX1 HBB HLA-DMA HROB IDH2 LINC01565 LPGAT1 MAPKAPK2 MBNL1 NTRK2 OPLAH PCM1 PDE4DIP PIK3R4 RAB11FIP2 RLBP1 RNMT
SATB1 SESN1 STAT5B TDRD3 TMCO1 TNFRSF4 YWHAE

Gene list: CPC007 A375 6H-stock1s-53863-10.0
